# BD-18-MM33_1uM

Organism: Homo sapiens
Source: Harmonizome dataset NIBR DRUG-seq U2OS MoA Box Gene Expression Profiles
Set type: drug perturbation
Association: gene-drug perturbation associations by differential expression of gene following drug perturbation
Measurement: gene expression by RNA-seq

Dose=1uM, 3-[4-(Biphenyl-4-sulfonylamino)-phenyl]-N-hydroxy-acrylamide, Histone Deacetylase (HDAC) Inhibitors targeting HDAC9, HDAC5, HDAC7, HDAC8, HDAC11, HDAC10 (Novartis, 5353765)

Increased expression (871):
CYP4F2, MT1E, MT1X, CLU, MT2A, SLC25A21, CSF3, CYP4F3, TMPRSS9, GAST, AVPI1, IRGM, ISG15, CCN2, PRDX1, TIMP1, CSRP1, STMN4, HBA2, PIKFYVE, LOC112694756, CKB, CCDC85B, RPL28, C11orf86,
RPL18, DHRS2, TNFSF9, JPT1, UBB, ASMTL, TRIM15, SDC4, RPS5, RHOF, ELOB, MICA, COX6A1, POLR2L, ATP1B2, TMEM205, CITED2, CPA4, MYH6, ATP6V0B, RPL3L, C11orf24, KRT17, RPS18, SHD,
MSRB1, GAPDH, UPP1, FAM89B, CDC20, RPS10, BTBD17, MMP10, VGF, CDPF1, CALY, MYL12A, GPX4, GSN, EEF1D, ATOX1, ZNHIT1, BLVRB, CARD19, PRPH2, OAZ1, IFI30, PCSK1N, NAA38, HPCAL1,
GNB1L, CIAO2B, SLC18A3, A1BG, RIIAD1, TTC9B, ZNRD2, EGFL7, ACOT7, TGM2, IL18, GAL3ST1, ATP5F1D, SYT5, RPS28, ETHE1, BCAS4, ANGPTL6, TUBB2A, MT1H, CCL20, CARHSP1, NR4A1, SRXN1, EIF3C,
ANTKMT, EHBP1L1, RPL36, CLTB, DYNLL2, BOLA2B, VKORC1, MAPK8IP2, PHLDA2, RPL18A, MT3, MRPL13, AREG, PLK3, NR4A3, SREBF1, FXYD1, PPM1J, SYNGR2, PRR20G, MAP1LC3B, FTCD, HBA1, IER3, MKNK2,
NOSIP, PNPLA2, PTGS1, TIMP2, THEM6, AAMDC, DUSP12, EIF4EBP2, RHOB, RPL38, GOLGA7B, TAGLN3, GPRC5A, RPL35, B4GALT1, IFT22, MPG, PSMD3, MAP2K3, TUBB2B, CRYM, SELENOM, GPAA1, METRN, SYT4,
CDC37, MYL12B, DNAH3, FSCN1, CYSTM1, STX10, HTR3A, CBR1, TUSC2, KCNQ2, HMOX2, NEFL, SYP, LRWD1, GNB2, TXNRD1, CAMKV, SLC2A3, TUBB4B, PPP3CA, FLNC, MAPT, PHOSPHO1, SF3B5, CHGA,
DCXR, EZR, UBE2S, UBA52, UBL5, SOD2, RHOC, UBXN1, CIB1, NANS, DNAI1, TMEM256, ARID5A, PLCD1, PRDX5, UBE2QL1, RPL37, ADRM1, ATG101, RPL23, TXNL4A, ATP5MC3, CLEC11A, HRH3, PTH2,
TUFM, SNX8, SNRPD2, ROGDI, PTMS, HES7, COTL1, TRMT112, SLC25A39, ID1, MAPK8IP1, POLR3H, CTSB, SYN1, RPS15, C19orf81, HES6, GALK1, SLC66A2, APLP2, PLAUR, EMD, C1QL1, JUND, ATP6V0D1,
PTGES, LMNA, RRAS, REEP6, GCAT, ARRDC4, CCND3, TJP3, CHMP1B, MTSS1, GABRD, CNFN, CDK2AP2, COX5B, PIM3, NCAM1, EPAS1, RPL29, CRTAC1, SFTPA2, ROPN1L, TCN2, SYNJ2, COPE, BCL2L12,
RNASEH2A, RABAC1, MAFK, OBSL1, PARP16, NDUFB10, RUVBL2, CHLSN, CRLF1, HLA-DMA, CDKN3, KHK, PPP1R35, CALM3, NDRG1, GRN, CREB3L4, MPC2, DEF8, NDUFV1, MT1F, NEDD4L, BIRC3, POLD4, CHPF,
RPS2, APRT, TXNIP, COL26A1, ELOF1, PDZD2, DRAP1, GRB2, RNF216, OXLD1, ACOT1, UBE2L6, FBXL15, IGSF8, ARG2, CALN1, SH3BGRL3, PTRH1, YIF1B, RNF24, SNCB, PRKCG, FA2H, SIGIRR, EHD4,
ZCCHC17, SMOX, EFNA3, GIPC1, PPY, CDH15, ZMAT5, ENO2, C19orf53, TINAGL1, SPSB2, ALDOC, MYCT1, PLAT, ATP5F1B, EDEM2, GM2A, RACK1, LRRC23, VDAC2, HAP1, GSTP1, CGREF1, SERF2, RPL19,
ABCA7, HDAC5, KATNB1, LIPH, TMEM120B, TAC4, GNAI2, APLP1, S100A6, NDUFA3, RPL15, TMEM59L, TUBA4A, PGK1, IER2, PI3, BSN, KLC3, SLPI, PDLIM4, ZMAT4, CHST12, HID1, AK1, MT1G,
TMEM198, RPL36AL, INTS11, HS1BP3, USB1, YIF1A, C19orf73, CCS, HLA-A, SPTAN1, PLIN3, MRPL41, OAZ2, GPS2, ADCK5, HLA-E, SNN, OCEL1, LRRC38, ERCC1, RALY, RPS26, IFI6, LRRC20, CFAP300,
COASY, STN1, ARFGAP1, MAP1LC3B2, POLR2H, PLEKHB2, CYTH4, KCNH7, RIMKLA, POLR2J, RNF167, PITPNM1, NAA10, UBALD2, CD82, SLC39A3, CD70, APEH, C11orf96, CLDN4, SLX1B, SCAND1, RHBDD2, ASL, DRC9,
VSTM2A, PLEC, ACAA1, ARL14, IMPA2, TCEA2, MFGE8, SLC48A1, B3GAT3, MRPL36, RPS19, SMIM29, MPV17L2, LYPD3, SPANXN3, AP2S1, CXCL8, PDE6D, SPPL2A, TAF10, LGALS3, GDF11, BSG, SARAF, POLR2F,
ZNF114, NQO2, SQSTM1, PTPN1, RSL24D1, PEX16, RPLP2, ABCB1, CD55, IFT27, INSL4, LPCAT3, GNG7, SH2D4B, FXYD7, KCNH8, DNAJB1, HDDC3, FBL, COX6B1, RHOG, UBL7, CHST8, PREX1, SERTAD1,
FOSB, MVB12A, GDE1, ARL14EPL, EDF1, CLSTN3, RND3, PSMB9, PPDPF, RIMS4, FLYWCH2, SLC17A7, TMEM160, TMEM141, PCDH1, ETNK2, TMEM184B, TRPT1, GGA1, RPL4, RUNDC3A, TRAPPC1, RTN2, MDH2, STC1,
LCMT1, HPCAL4, SLC23A1, TMEM134, TMEM145, ABHD10, ETFB, KCNA1, PPP1R3C, FLNB, KRTAP3-1, ITM2C, MIEN1, MYO1E, MEAK7, ENKD1, TPI1, TOR1AIP2, ATP6V0C, PXMP4, SUPT5H, DNAJC12, CLIP3, EMC9, VAT1,
PRKCA, PPM1G, DPCD, KCTD17, AP2A1, CISD1, TMEM151A, DUSP5, NMNAT2, RNF138, BEX2, PPP1R12C, TMEM179B, CDK5R2, TUBA1A, LEPROTL1, KLF12, RPL8, TBC1D16, NDUFAF3, ITGAX, BTG1, IGFL1, ASB6, CYP1A1,
ANKRD1, TMEM255B, SH2D3C, NTMT1, GPX3, MAFF, NGFR, ACOT2, FOXO1, LSR, DNAAF2, ABTB1, SORT1, ARC, CDC42EP2, ATF3, TECR, PPM1E, GDAP1L1, HMGA1, DAGLB, FRMD8, ZMIZ2, ELOVL1, FHOD1,
HBEGF, GAMT, IL1A, ELF3, GUK1, DHDH, ZNF593, KCNG1, TSEN54, ATP13A2, SIRT2, ARL4D, REX1BD, RRP9, SLC1A4, MAMSTR, CD59, FOS, WDR54, SCRT1, GMFG, PSMD12, TMC8, ENPP2, BCKDK,
EIF4EBP1, SLC16A3, UQCRC1, CADM2, ORAI1, RGS10, TSPAN9, HPSE, NUDT22, TMEM120A, HMOX1, TBC1D7, HAGH, SOX17, SURF1, RAB24, INTS1, SIRT7, CLCNKA, TEAD4, ABCA3, LGALS1, MCAT, SH2B2, CDIPT,
FZD7, STUB1, OLIG2, SSR4, SERTAD2, PRADC1, CPLX1, ALDH3A2, PLEKHF1, TAOK3, CALCOCO2, RBM11, JUP, IL24, NDUFA8, ATP6V1F, HIVEP3, SGK1, ARRB2, RELL2, DUSP2, MGST3, JMJD4, SRGAP2, CRIP2,
EPHB6, UFD1, SLC33A2, NIT1, NLRP4, SNRNP25, SYT7, IGSF9B, FLYWCH1, RPS27, ABAT, MRPL10, AKR1B15, MMP15, GIT1, NFKBIZ, EMILIN2, DBI, CAMK2N2, ITGA5, DNAAF3, SELENOO, RDH12, FCRLB, TXNDC17,
OSER1, NAT16, INAFM1, CCDC28B, SLC9A1, LY6E, ZNF540, ITIH5, IRF3, TMCC2, TKT, GPS1, ACYP2, RNASEH2C, ACAP1, STAT3, EHD1, LRRC73, TOB1, DLL3, TOMM20, SLC30A3, JMJD6, NTHL1, ACHE,
GRTP1, SLC6A8, PREB, ZNF791, IMPDH2, CENPB, CST3, UROS, SDHAF1, ID2, DGAT2, ABHD2, BMERB1, HEBP1, TEX19, PPP1R1A, METRNL, ZDHHC11B, MDH1, KRTAP2-3, SNRPB2, MED10, RNASEK, PLK5, MSRB2,
NLRP1, FBXO25, SPANXB1, PPP6R1, PINK1, ATG2A, NMRK1, HDGFL2, NCOA3, GLRX, AURKAIP1, UCN, RAC2, ZC3H10, FSD1, METTL23, MIF4GD, RANBP9, CHMP1A, RPL7A, ANG, MARK4, MAPRE2, MPRIP, RPL26,
EXT1, ACSL3, CCDC134, ARMC7, PRKD2, UBTD1, TBCC, SLC25A23, TSTD1, HSPA1A, DGCR6L, PROCR, CDC25B, PCMT1, YPEL3, CCDC124, COL11A2, PSMA5, FAM229B, AMN1, STK32C, RABGGTA, UFSP1, TALDO1, SLC52A2,
CCNYL1, UBL4A, SOWAHC, ABHD11, TMOD1, TGFB1, CLSTN1, SPAG4, NAT8, PFDN5, PLOD1, BORCS5, ADAMTS17, SUN1, BBC3, MED9, MICU1, PGP, OLFM1, DEDD2, STXBP1, PIGH, PAXX, PGF, ANKRD39,
SH3PXD2A, PRMT2IP, NFKB2, ACADS, RPL11, TCTA, DYNLT3, HLA-DQB2, SIRAL2, GMPPA, SNF8, RAB5C, GPR4, MIDN, OSBP2, RGS9BP, NAXE, TBCB, BEST4, URB1, LRRC59, PSMG3, DCLK1, CYTH3, GPR155,
VASH1, AIF1L, POU2F2, ZNF354A, SGSM1, MTMR14, AIG1, C22orf23, TUBB4A, SSC4D, MAP1S, FAM50A, SCYL1, TMEM63C, TMC6, NECAP2, NOVA2, NOC2L, GPAT4, CKS2, RAMP3, BRI3BP, CKMT1A, VPS16, GRK5,
NR0B1, BEX5, MTURN, CISH, YKT6, CRISPLD2, HYKK, SERPINB1, CHIC2, RPS3, VPS8, VPS37D, ABHD6, MFSD12, TMEM177, SPATC1L, INSIG1, TPMT, MLF2, BLOC1S1, HOXA1, DEPP1, ALKBH5, WBP2, ZCCHC24,
MAN1C1, HOXA5, PORCN, MMACHC, PTPRH, TRAP1, ANO9, MFSD2B, WDR25, PLEKHO2, POLM, OASL, ACSS2, FAHD2B, CHMP2A, VRK3, CSRNP1, MED29, CNN1, CYP2S1, SIPA1

Decreased expression (958):
TRIP6 SERPINH1 AP1M2 PCLO CLPTM1L HDGF NNMT TYMS TPM1 DTYMK PDLIM1 KRT75 CMTM3 CDK4 TUBB TUBA1B FHL2 MFAP2 ANP32B LSM7 BIRC5 GNAS CENPM SUMO2 EDN2
CTSC AMIGO2 COMT HRNR PMF1-BGLAP FSTL1 S100A2 SCARA3 MTHFD1L HAPLN1 PHF19 EIF4G2 AXL STMN1 RBM3 PSMB5 TMSB4X ADI1 KCTD15 KRT80 PDLIM2 COMMD4 TXNRD2 IRAK1 PCBD1
GSDMD RAB34 NUCKS1 CAPN2 RAN TGFB1I1 LOXL4 CKAP4 MAGED1 KLK6 TAGLN MTHFD2 NUPR1 TFDP1 NCF2 PCLAF CCDC80 FUCA2 STOML2 NDUFAF8 LOXL1 MRPS7 HSPB1 ZNF428 SPARC
KCNMA1 GPX8 ZXDB CHRAC1 MCM3 UBTF GPC1 TRPM2 CSDE1 SRSF3 PLAC8 RNASEH1 SPATS2L CHD3 C1orf198 SMARCB1 COL1A1 MAP3K20 VOPP1 UNC13D SIRPA RANBP1 RHOBTB3 CXCL14 HNRNPAB
KPNB1 SHISA5 SNX5 RPS27L RCN1 CDCA5 LYPD1 ACKR3 YAP1 SDC1 MICALL1 PEF1 RBP1 RCC1L C12orf57 RHNO1 HNRNPC TUBB6 CMPK1 SLC12A7 GNB1 CAV1 XRCC6 TLCD3A ANXA8L1
BID GPC6 GTF3C6 HNRNPD BRK1 USP5 SMG9 UBE2E3 ARHGEF40 RNF7 CAMK1 RAB43 CDK2AP1 MSANTD3 ATN1 KCNN4 TNNT2 BEX3 ALDH3B1 TIMCC CSE1L HNRNPDL SEPHS1 DNAJC5 NT5C
AURKA C22orf39 C1orf53 TMPRSS4 HOMER3 SRSF7 ARID1A HNRNPUL1 SCRN1 APEX1 TPGS2 LRRN1 PLEKHJ1 LYRM4 DNAJC9 SYNPO COMMD7 SRSF4 MCM7 TRIM16 CKS1B RAB15 SRSF2 CRYAB SUN3
MAB21L4 ARPC1B BAG2 PHGDH MELK SRI TXNDC5 CD151 ANXA2 HMGB2 DNLZ FEN1 FRMD6 DHRS4 DDX17 SNRPC MEPCE KEAP1 MARVELD1 HINT1 PDCD2 DNPH1 TCF25 IDH3B COL16A1
MOV10 RXYLT1 MCM6 UNG NEK6 TAX1BP3 ILF3 CCDC102A FJX1 USP13 CDCA3 ZCCHC3 SUGCT CENPF LTBP3 MED24 PARP2 NDUFB2 ST6GALNAC5 UBE2C XBP1 PHF5A RPN1 GLS2 TMPO
THY1 PTMA MED28 TTF2 PSMC3 SYDE1 NCAPH2 CTDSPL C19orf33 EI24 HDDC2 TOR1A REPIN1 ERG28 NPM1 MORF4L1 ERH DMKN DNMT1 MBOAT7 SHMT2 SDC2 HDGFL3 CDCA8 SPG21
TOE1 UQCC2 CENPN MCRS1 IPO4 TNS3 DDX54 USP1 WNT5B MDK CCDC9B CALM2 FOXM1 SRMS TSPO MSL3 IL7R EMP3 HAX1 PGM1 DDB2 QPRT HCFC1 CUL4A MTCH1
MMP2 HIRIP3 NSD2 TMEM97 SYTL1 MRPL9 RAB32 TLE5 FOXS1 UBA2 MCM5 MINDY4 SMYD2 ANXA3 SFPQ PPP4R3A FLII PSMD8 CUEDC2 PRC1 TOMM22 HSP90AB1 DHX38 CC2D2A RNF103-CHMP3
EVA1A COL4A2 MARCKSL1 CDC16 PDIA6 CNDP2 EFEMP2 SRP14 THBS1 NAP1L1 PLK2 SPAG7 GID8 PDCD7 SOAT2 SUV39H1 MAGEA3 NCSTN FST MMP14 ARFGAP2 CCDC50 ACOD1 STRA6 ADNP
BNC2 PFN1 PRR5L HNRNPU HDAC7 MED16 ANXA10 SHOC1 EIF6 RBX1 PTRHD1 CTBP2 EWSR1 PLP2 LSM5 DUT USP22 LIF PLPP4 MRC2 SSRP1 GINS2 FTSJ3 BLOC1S6 MRPL48
PRPF8 PDIA4 ACTN1 IFITM3 TRO ANAPC16 ITGAE NASP IFRD2 MTA3 HNRNPA3 MRPS18B SPAG5 HIGD2A DSN1 POLE3 MGST1 POLR1B UGDH KTN1 UBE2Z FKBP9 FIS1 TGFB2 TAF9
SEM1 P3H3 DOCK2 TCP11L1 ANP32A REXO2 TP73 SNRPA1 TNS1 RNASE3 SNX17 SERTAD4 BOD1 NPM3 WDR33 LRRC37B MSRA ELAVL1 SET PIGW RRP36 C1orf216 RPS23 DEK IFNGR2
HRCT1 BUB1B NREP CCNB2 MESD MAGED4B LRIG1 HNRNPA2B1 LAMA5 ADAM9 CCNG1 CNPY3 CNN3 FAM20C NDUFA9 ABCC3 POLA2 NQO1 HOXB3 PACSIN3 CASP4 RBM39 PUF60 PCOLCE BABAM1
CYBRD1 RNPS1 SNX7 ADAR PCBD2 FGF1 TNRC18 RBM8A CMBL CANX EPS8L2 PXMP2 MAGEA1 KCNJ3 MRPL15 MOB3B UFC1 TPM2 MAGEA8 GLI2 ST20-MTHFS LTAP1 DYSF SF3B3 HERPUD1
DIS3L YDJC ALG8 PMEPA1 LMNB1 XRCC5 LIMK2 ASXL1 PDGFC SRP9 BAX PARVA PSMB6 SCHIP1 ITGB5 SPACA6 CRTAP COPRS NFKB1 MAGEA4 TRIM5 APOBEC3B WNT11 VSTM1 PPP1R13L
JADE2 PHPT1 CALB2 JTB DERA ANO2 FOXF2 DNAJA1 CCT6A CDKN2C ITPA HOXC11 HPS4 RFLNB FANCD2 MMP24 PSMC5 PLEKHG4 SELENOH PEA15 MKI67 DYNLL1 NELFCD TARBP2 TP53I3
DPEP3 MTHFD1 SNAPC5 UTP20 MGAT4B DPYSL3 ALDH9A1 WTAP MZT2A DCHS2 STAT6 SDHAF2 C5orf46 PCBP1 CAPZA1 CDC45 SLBP PPP1R14B EIF2B5 GPATCH4 AOX1 EIF2AK4 RRM1 NME4 FZD2
TCOF1 EPC1 DHRS4L2 UBE2D3 NME6 PTBP1 PAICS RPL22L1 GP6 ZNF219 SNRNP70 SAFB LCTL GNPAT HNRNPK NTM OLFML3 HUNK ENO1 ECHDC1 EEF1A1 MN1 MPDU1 HSPE1 MICOS10
TENM2 NSD1 RBM14-RBM4 ZMYND8 PPIL1 PNMA6A YBX1 UXT TMEM200C ANAPC7 PDCD5 TACC3 NIPBL FAM111A PSMA1 NRG1 DENR PITPNM2 COPS6 DNAJB12 MGME1 CDCA4 SKA2 TIMM13 IGFBP7
RPUSD4 SART3 ORC6 CYTL1 CAPNS1 THOP1 F2R KIF4A TMED1 ABCB9 RARRES2 RIN2 LMAN2 FXN VAMP8 MANBAL ANLN ZDHHC2 CFH ORMDL1 CZIB MAGOHB GPRASP2 OSBPL10 RABL6
CENPX SHCBP1 SCO2 IL31RA ADAMTS12 TPM4 TRIAP1 VPS35L PSMB8 IQSEC2 CHST14 RAB8A NUP62 TAF9B ZNF655 C8orf33 MAPK12 SDK1 TGFBI DMAC2 SMARCD1 MRGBP XPC TMEM18 IL13RA1
RUSC1 SCX WSB2 MRPS11 GAS6 AP2M1 SGCB QSER1 NCAPH METTL9 MAP4K5 TNNT1 ZC3H7B PTPN9 YWHAE DERL2 RPS12 SEPTIN8 ATP5PB LRRN2 MRFAP1 DRC8 MAGEC1 AEBP1 SRP72
ITGB3BP SRSF1 NCS1 HNRNPR NF2 MAPK1IP1L RCAN2 LDHB MAGED2 STK25 CIAO2A NUF2 CUEDC1 KANSL2 TEAD2 BCL2L13 SERPINB6 RSRC2 UQCR10 GPC4 PSMD7 EEF1A2 TIMM23 EIF5 CTPS1
YWHAQ RBBP7 EPDR1 C11orf58 NHP2 CBX1 CCT5 GPX7 GAR1 MISP ALDH18A1 UBE2E1 PRCC CDK6 SERF1A DDIT4 FAM219B SUCLG2 POLE4 SUPT16H TRAM1 FGD1 CHURC1-FNTB CENPO DTX3
MAP3K7CL RAD51D RNASE12 WDR6 PEMT NFATC2IP TNIP2 MRPL20 VDAC1 DCTN2 IKBIP EDARADD SDR39U1 PPP4C TAF11 SNRPA MANEAL TOP2A RAD23B NOL9 UBAP2L BCAT1 WDFY3 COPS7B CHCHD5
TLN1 TMEM98 EPB41L3 COMMD1 DPF2 WDR13 RCC1 SLC2A4RG UBE2J1 JADE1 CBX5 POLR1A ZWINT TUSC1 PLXNB2 BAZ1B EDIL3 GATD1 MRPL19 DBN1 CSTB ATRAID NEDD8 GTF2IRD2B GSTZ1
UNKL PRTFDC1 GINS1 ENOSF1 MYL6 GPR176 ANKRD2 NDST1 GSDME CBX3 UCK2 CAVIN1 LIMS2 BTF3L4 PSAT1 PRRC2B FKBP3 ZMIZ1 HSPD1 U2AF2 NACA LRR1 TMEM123 DDX41 MRPL49
PARP9 PFKL TUSC3 TRIM22 DLG5 TSPAN4 PPIF TRA2B DIAPH3 RBBP4 BCAP29 ANXA4 EMB C1orf174 PCIF1 NR2F2 DCTD EIF2AK2 RPL39L FXYD5 COX19 XPO1 MARK1 TMEM45A CCDC137
NDUFAB1 TRIOBP USP39 SIVA1 RBFOX2 TRIR MAP4K4 JPT2 SLC5A6 GPT2 BIRC7 TMUB2 PPIC LINC02762 TOPBP1 HSPBP1 GNB4 GPR87 PRKRA SLC25A26 SEMA4C STARD8 MATN2 FOXD1 MRPS10
YWHAZ OCIAD1 ATF4 LTBR SCMH1 GGA3 DKC1 B4GALT2 SF3A3 CLIC1 COA3 SLF2 TRAIP RPS20 TRIM28 RBM10 RAB3GAP1 NOL11 SACK1H RAI14 PKN2 MAEA TARDBP GTSE1 L3MBTL2
KIF23 RPS27A CCND1 ZFR MCMBP DHX35 DDX60L BOK SPTB VRK2 IPO11 PNN ACTA2 SLC25A3 MRPL58 MVB12B SMARCA4 EED HSPH1 PTGES3 TMX2 SNX12 TCF7L1 FAM171A1 ACOT9
PDIA3 TCF12 ELOVL6 WNT6 FANCI ZKSCAN2 NADK ABHD14B CFLAR HOXC6 CDK14 CHD6 PTCD3 GPX1 CLSPN PARP1 UBAC1 TIMELESS SORBS3 MTFR1 CRTC3 THG1L ZNF358 TAPBP PER3
OCIAD2 ZNF207 NDUFS5 MOB1A DLGAP5 ZC3H11A TMED10 SPINDOC SLC6A9 RPL21 ESPL1 SLC2A10 TMX1 PAFAH1B1 NCKAP1 SND1 SMYD5 NPPB HNRNPA1 EBPL NDUFS3 RTF2 PDE1C MRPS16 C1QTNF2
MRTO4 UBE2Q2 PARP14 COL12A1 RAB27A EID1 ALPK2 TWF1 WFDC3 DAZAP1 APOLD1 ARLN SDF4 ITPRIPL2 ADD1 ATAD5 LSM6 NELFE CNRIP1 FEZ2 ZBTB2 ABCD4 RPL30 BUD13 SH3KBP1
CUTA DNAJC8 CLNS1A PRNP ZMYM4 TMA7 TDRD3 TTC14

Link: https://pubchem.ncbi.nlm.nih.gov/compound/5353765
